# CPC015 A375 6H-indirubin-3?-monoxime-10.0

Organism: Homo sapiens
Source: Enrichr library LINCS L1000 Chem Pert
Set type: genes differentially expressed after treatment with a drug or compound
Resource: https://clue.io/

Up-regulated or higher (54):
- RBM15B (RNA binding motif protein 15B)
- ENPP1 (ectonucleotide pyrophosphatase/phosphodiesterase 1)
- CDC14B (cell division cycle 14B)
- NALF2 (NALCN channel auxiliary factor 2)
- SLC27A3 (solute carrier family 27 member 3)
- C2CD5 (C2 calcium dependent domain containing 5)
- CLIP1 (CAP-Gly domain containing linker protein 1)
- ACTG1 (actin gamma 1)
- C9 (complement C9)
- CYP2W1 (cytochrome P450 family 2 subfamily W member 1)
- ZXDB (zinc finger X-linked duplicated B)
- CCL25 (C-C motif chemokine ligand 25)
- HSD17B11 (hydroxysteroid 17-beta dehydrogenase 11)
- IGFBP2 (insulin like growth factor binding protein 2)
- LSM14A (LSM14A mRNA processing body assembly factor)
- GYS1 (glycogen synthase 1)
- GRID2 (glutamate ionotropic receptor delta type subunit 2)
- CLINT1 (clathrin interactor 1)
- CROCC (ciliary rootlet coiled-coil, rootletin)
- ERLIN1 (ER lipid raft associated 1)
- ALDH7A1 (aldehyde dehydrogenase 7 family member A1)
- IGFBP1 (insulin like growth factor binding protein 1)
- THAP11 (THAP domain containing 11)
- C6orf62 (chromosome 6 open reading frame 62)
- DYNC2LI1 (dynein cytoplasmic 2 light intermediate chain 1)
- ASS1 (argininosuccinate synthase 1)
- SNCA (synuclein alpha)
- ARID5A (AT-rich interaction domain 5A)
- DAPK1 (death associated protein kinase 1)
- PIGF (phosphatidylinositol glycan anchor biosynthesis class F)
- JUN (Jun proto-oncogene, AP-1 transcription factor subunit)
- ATP6V1D (ATPase H+ transporting V1 subunit D)
- ARID4A (AT-rich interaction domain 4A)
- ZKSCAN5 (zinc finger with KRAB and SCAN domains 5)
- ATP6V0A2 (ATPase H+ transporting V0 subunit a2)
- MTMR1 (myotubularin related protein 1)
- ARMH3 (armadillo like helical domain containing 3)
- PTK2B (protein tyrosine kinase 2 beta)
- MNAT1 (MNAT1 component of CDK activating kinase)
- HLA-DRA (major histocompatibility complex, class II, DR alpha)
- CDHR1 (cadherin related family member 1)
- BID (BH3 interacting domain death agonist)
- COPS8 (COP9 signalosome subunit 8)
- WASHC3 (WASH complex subunit 3)
- FBXO9 (F-box protein 9)
- KRIT1 (KRIT1 ankyrin repeat containing)
- ADH5 (alcohol dehydrogenase 5 (class III), chi polypeptide)
- C5 (complement C5)
- CDH3 (cadherin 3)
- ASRGL1 (asparaginase and isoaspartyl peptidase 1)
- MVB12B (multivesicular body subunit 12B)
- XPO7 (exportin 7)
- PSMD10 (proteasome 26S subunit, non-ATPase 10)
- UBE2C (ubiquitin conjugating enzyme E2 C)

Down-regulated or lower (32):
ACSBG1 ADRA1A ARHGAP33 ATF7IP AURKA CEBPE CEP57 CLTB DHRS2 DOCK6 ECM1 EPS8 FH GNB1 GPR88 HBB HEMK1 HHEX HSPH1 IL16 LYRM1 MELK NPBWR2 NR2F6 PMPCA
PPIG PRAF2 PSMA7 RC3H2 ST3GAL6 TBPL1 ZSCAN12
